Organism: Homo sapiens
Source: Harmonizome dataset LINCS L1000 CMAP Signatures of Differentially Expressed Genes for Small Molecules
Set type: small molecule perturbation
Association: gene-small molecule associations by differential expression of gene following small molecule perturbation
Measurement: gene expression by L1000 assay

Increased expression (69):
- 1060P11.3
- ABCC3 (ATP binding cassette subfamily C member 3)
- AHNAK2 (AHNAK nucleoprotein 2)
- AHR (aryl hydrocarbon receptor)
- AMIGO2 (adhesion molecule with Ig like domain 2)
- ANXA4 (annexin A4)
- CCNG2 (cyclin G2)
- CD55 (CD55 molecule (Cromer blood group))
- CLDN18 (claudin 18)
- CTSH (cathepsin H)
- DAPK1 (death associated protein kinase 1)
- DGLUCY (D-glutamate cyclase)
- DNAJB2 (DnaJ heat shock protein family (Hsp40) member B2)
- DUSP1 (dual specificity phosphatase 1)
- DYNLT3 (dynein light chain Tctex-type 3)
- EDN1 (endothelin 1)
- EFNA1 (ephrin A1)
- ERBB2 (erb-b2 receptor tyrosine kinase 2)
- ERBB3 (erb-b2 receptor tyrosine kinase 3)
- ERBB4 (erb-b2 receptor tyrosine kinase 4)
- FOLR1 (folate receptor alpha)
- FOXO4 (forkhead box O4)
- GAB2 (GRB2 associated binding protein 2)
- GLS (glutaminase)
- GOLGA8H (golgin A8 family member H)
- HLA-DMA (major histocompatibility complex, class II, DM alpha)
- HPGD (15-hydroxyprostaglandin dehydrogenase)
- HSPB8 (heat shock protein family B (small) member 8)
- IDS (iduronate 2-sulfatase)
- IRS2 (insulin receptor substrate 2)
- ISG15 (ISG15 ubiquitin like modifier)
- JUP (junction plakoglobin)
- KDELR3 (KDEL endoplasmic reticulum protein retention receptor 3)
- LIMCH1 (LIM and calponin homology domains 1)
- MACF1 (microtubule actin crosslinking factor 1)
- MFAP5 (microfibril associated protein 5)
- MGST3 (microsomal glutathione S-transferase 3)
- MVP (major vault protein)
- N4BP2L1 (NEDD4 binding protein 2 like 1)
- NDRG1 (N-myc downstream regulated 1)
- NIPSNAP1 (nipsnap homolog 1)
- NOP53 (NOP53 ribosome biogenesis factor)
- ORAI3 (ORAI calcium release-activated calcium modulator 3)
- OSBPL1A (oxysterol binding protein like 1A)
- PIK3C2B (phosphatidylinositol-4-phosphate 3-kinase catalytic subunit type 2 beta)
- PLAAT3 (phospholipase A and acyltransferase 3)
- PNMA2 (PNMA family member 2)
- PRUNE2 (prune homolog 2 with BCH domain)
- PSMB8 (proteasome 20S subunit beta 8)
- PSMB9 (proteasome 20S subunit beta 9)
- RAP1GAP (RAP1 GTPase activating protein)
- RBKS (ribokinase)
- RNF128 (ring finger protein 128)
- SFXN3 (sideroflexin 3)
- SLC3A1 (solute carrier family 3 member 1)
- SOX4 (SRY-box transcription factor 4)
- SPATA20 (spermatogenesis associated 20)
- SPINK1 (serine peptidase inhibitor Kazal type 1)
- SPINT2 (serine peptidase inhibitor, Kunitz type 2)
- STXBP1 (syntaxin binding protein 1)
- TLE4 (TLE family member 4, transcriptional corepressor)
- TNFSF10 (TNF superfamily member 10)
- TOX3 (TOX high mobility group box family member 3)
- TPP1 (tripeptidyl peptidase 1)
- TST (thiosulfate sulfurtransferase)
- TUBA1A (tubulin alpha 1a)
- TXNIP (thioredoxin interacting protein)
- VAMP8 (vesicle associated membrane protein 8)
- VAT1 (vesicle amine transport 1)

Decreased expression (60):
- ADM (adrenomedullin)
- AKR1B10 (aldo-keto reductase family 1 member B10)
- AURKA (aurora kinase A)
- BARD1 (BRCA1 associated RING domain 1)
- BCAT1 (branched chain amino acid transaminase 1)
- BIRC5 (baculoviral IAP repeat containing 5)
- CCNF (cyclin F)
- CDC20 (cell division cycle 20)
- CDC25A (cell division cycle 25A)
- CDC6 (cell division cycle 6)
- CDKN2A (cyclin dependent kinase inhibitor 2A)
- CDKN3 (cyclin dependent kinase inhibitor 3)
- CHI3L1 (chitinase 3 like 1)
- CHST15 (carbohydrate sulfotransferase 15)
- COL3A1 (collagen type III alpha 1 chain)
- COL6A2 (collagen type VI alpha 2 chain)
- CPE (carboxypeptidase E)
- CTNNAL1 (catenin alpha like 1)
- CXCR4 (C-X-C motif chemokine receptor 4)
- DBF4 (DBF4-CDC7 kinase regulatory subunit)
- DBI (diazepam binding inhibitor, acyl-CoA binding protein)
- DDX10 (DEAD-box helicase 10)
- DLGAP5 (DLG associated protein 5)
- DLK1 (delta like non-canonical Notch ligand 1)
- ELOVL2 (ELOVL fatty acid elongase 2)
- FABP5 (fatty acid binding protein 5)
- GCLM (glutamate-cysteine ligase modifier subunit)
- GINS2 (GINS complex subunit 2)
- GRB14 (growth factor receptor bound protein 14)
- HMGB2 (high mobility group box 2)
- HSPA14 (heat shock protein family A (Hsp70) member 14)
- IGFBP5 (insulin like growth factor binding protein 5)
- IGL (immunoglobulin lambda locus)
- KIF4A (kinesin family member 4A)
- KRT15 (keratin 15)
- LTF (lactotransferrin)
- MCM10 (minichromosome maintenance 10 replication initiation factor)
- MMP9 (matrix metallopeptidase 9)
- NEK2 (NIMA related kinase 2)
- NES (nestin)
- NID2 (nidogen 2)
- ODC1 (ornithine decarboxylase 1)
- PAICS (phosphoribosylaminoimidazole carboxylase and phosphoribosylaminoimidazolesuccinocarboxamide synthase)
- PAK1IP1 (PAK1 interacting protein 1)
- PBK (PDZ binding kinase)
- PDLIM3 (PDZ and LIM domain 3)
- PFN2 (profilin 2)
- PHLDA1 (pleckstrin homology like domain family A member 1)
- PLK1 (polo like kinase 1)
- POLE2 (DNA polymerase epsilon 2, accessory subunit)
- PRC1 (protein regulator of cytokinesis 1)
- PSAT1 (phosphoserine aminotransferase 1)
- PTTG1 (PTTG1 regulator of sister chromatid separation, securin)
- S100A8 (S100 calcium binding protein A8)
- S100A9 (S100 calcium binding protein A9)
- SMAD1 (SMAD family member 1)
- STEAP1 (STEAP family member 1)
- TMEM158 (transmembrane protein 158)
- UCHL1 (ubiquitin C-terminal hydrolase L1)
- USP13 (ubiquitin specific peptidase 13)

Set: BRD-K50140147_NVP-TAE684_HT29_24_h_0.04_um
